Organism: Homo sapiens
Source: Enrichr library LINCS L1000 Chem Pert
Set type: genes differentially expressed after treatment with a drug or compound
Resource: https://clue.io/

Up-regulated or higher (56):
- COL1A1 (collagen type I alpha 1 chain)
- CACNG5 (calcium voltage-gated channel auxiliary subunit gamma 5)
- TFDP1 (transcription factor Dp-1)
- TLCD3A (TLC domain containing 3A)
- RAB3GAP2 (RAB3 GTPase activating non-catalytic protein subunit 2)
- DKK3 (dickkopf Wnt signaling pathway inhibitor 3)
- CANX (calnexin)
- ARHGAP25 (Rho GTPase activating protein 25)
- CCDC59 (coiled-coil domain containing 59)
- SLC5A6 (solute carrier family 5 member 6)
- DHRS12 (dehydrogenase/reductase 12)
- AOX1 (aldehyde oxidase 1)
- ATP6V1C1 (ATPase H+ transporting V1 subunit C1)
- RASGRF1 (Ras protein specific guanine nucleotide releasing factor 1)
- C11orf71 (chromosome 11 open reading frame 71)
- AHR (aryl hydrocarbon receptor)
- ADAMTS7 (ADAM metallopeptidase with thrombospondin type 1 motif 7)
- DERA (deoxyribose-phosphate aldolase)
- HNRNPH2 (heterogeneous nuclear ribonucleoprotein H2)
- ELAC2 (elaC ribonuclease Z 2)
- PWP1 (PWP1 homolog, endonuclein)
- RAC2 (Rac family small GTPase 2)
- CALU (calumenin)
- CCNF (cyclin F)
- GSTA3 (glutathione S-transferase alpha 3)
- HTATSF1 (HIV-1 Tat specific factor 1)
- ATP11A (ATPase phospholipid transporting 11A)
- NOLC1 (nucleolar and coiled-body phosphoprotein 1)
- SGCB (sarcoglycan beta)
- PRCP (prolylcarboxypeptidase)
- ACSBG1 (acyl-CoA synthetase bubblegum family member 1)
- CSNK1G1 (casein kinase 1 gamma 1)
- AGK (acylglycerol kinase)
- DCT (dopachrome tautomerase)
- ATP2C1 (ATPase secretory pathway Ca2+ transporting 1)
- CCR6 (C-C motif chemokine receptor 6)
- CDC42SE1 (CDC42 small effector 1)
- CACNG4 (calcium voltage-gated channel auxiliary subunit gamma 4)
- CDC45 (cell division cycle 45)
- TSKU (tsukushi, small leucine rich proteoglycan)
- CASP6 (caspase 6)
- ACTL8 (actin like 8)
- CAPN10 (calpain 10)
- CCL25 (C-C motif chemokine ligand 25)
- JPT2 (Jupiter microtubule associated homolog 2)
- KIF5C (kinesin family member 5C)
- CALM3 (calmodulin 3)
- PPP1R17 (protein phosphatase 1 regulatory subunit 17)
- BRD4 (bromodomain containing 4)
- CROCC (ciliary rootlet coiled-coil, rootletin)
- CYP51A1 (cytochrome P450 family 51 subfamily A member 1)
- EHMT1 (euchromatic histone lysine methyltransferase 1)
- PACSIN3 (protein kinase C and casein kinase substrate in neurons 3)
- HSF1 (heat shock transcription factor 1)
- FDFT1 (farnesyl-diphosphate farnesyltransferase 1)
- EBP (EBP cholestenol delta-isomerase)

Down-regulated or lower (80):
POU3F2, IGF2R, SLCO5A1, COPB2, ITSN1, RPL18, LMF2, NPBWR2, SLC26A1, IL17RC, TADA3, KRT31, LHCGR, SSTR3, ADRA1A, ITGA10, AP2B1, PTPRC, ASB4, EID1, GALE, IDUA, MYDGF, LAMA3, ITGA2,
SHTN1, CDK1, ARHGDIA, RPA1, IL16, PKLR, INVS, PODNL1, CASKIN2, PSEN1, TMT1A, TAPBPL, NPEPL1, EPS8, EDA2R, SERPINB13, ITCH, PPP2R5D, NRXN2, CTNNA1, TDRD3, ERC2, CDC16, SPICE1, DCAF11,
EED, ERC2-IT1, PLXNA1, KCND3, PPP1R14B, WNT7A, RNF34, OR2W1, SIGLEC8, ZSCAN12, AFF1, RREB1, WSB2, IGFALS, RGS5, ZYX, PMP22, JMJD7, IMPG1, PREPL, ACTL7A, OPRM1, LAMB4, SPINK2, ARSD,
SOX11, DPF2, RFPL2, REEP4, TSPAN4

Gene set: CPC014 HEPG2 6H-BRD-K40175214-10.0
